MLPH
Homo sapiens, Harmonizome dataset LINCS L1000 CMAP CRISPR Knockout Consensus Signatures

melanophilin. This gene encodes a member of the exophilin subfamily of Rab effector proteins. The protein forms a ternary complex with the small Ras-related GTPase Rab27A in its GTP-bound form and the motor protein myosin Va. A similar protein complex in mouse functions to tether pigment-producing organelles called melanosomes to the actin cytoskeleton in melanocytes, and is required for visible pigmentation in the hair and skin. A mutation in this gene results in Griscelli syndrome type 3, which is characterized by a silver-gray hair color and abnormal pigment distribution in the hair shaft. Several alternatively spliced transcript variants encoding different isoforms have been found for this gene. [provided by RefSeq, Jul 2013] (NCBI Entrez Gene Database, 79083)

Link: https://ncbi.nlm.nih.gov/gene/79083
Set type: gene perturbation
Association: gene-gene associations by differential expression of gene A following perturbation of gene B
Measurement: gene expression by L1000 assay

Increased expression (250):
SSBP2 CRABP2 CHAC1 FABP4 AREG S100P ASS1 ZDHHC6 CA2 PLAAT3 TENT5A FIS1 NRN1 STC1 XIC TFF1 CRYAB GOLGA8A TFPI2 DDX21 RASA4 SMC1A RET CXCL12 ANK2
CXCL8 PUF60 SERPINB4 FGF9 BEX1 TAC1 GALNT7 SOX11 HOXC6 PEG10 CFD ADAMTS5 SFRP1 AKAP12 ADGRL2 MXI1 LY6D CXCL5 SLC7A11 SPRR3 TRIM22 ITM2A ADIRF INSR G0S2
FHL1 ATP1A2 ABLIM1 SPTBN1 MX1 PPARG PITX3 STMN2 COX7A1 MATN2 HGF S100A7 BMP4 STC2 MFAP5 MEOX2 NES OGN MAB21L1 PCLAF CD36 ELF1 PCOLCE2 TPM2 MKNK2
FMO2 SERPINB5 SCGB2A2 SERPINB3 CA12 PSCA PRNP SCD5 TMEM255A MARCHF3 LGALS3BP PLK2 COL14A1 LAMA2 UCHL1 SERPINB2 MYOF XPO7 SGCE CAV1 ARHGEF6 PBX3 CITED2 DSG3 RGCC
SRSF1 CXCL2 LGALS13 OXTR GPC4 ACTB IGFBP6 HPGD KLF2 RBMS1 OSR2 PDHX GATM SHOC2 EMCN PPL PROS1 SRPX NOLC1 EFHD1 SLC27A6 PTGER4 TFF2 GULP1 DKK1
LOX CTSG MGP IFI27 EEF1D CLIC5 TYRP1 KDM6A DDX3X PRRG1 CALB1 SSPN IFIT1 ITPR1 PCDH9 PI3 MVP FYN BST2 IFI16 CTTN RBM39 VLDLR PODXL HLA-B
MS4A3 COX6C PMAIP1 CAVIN3 KPNB1 FLRT3 HSPB8 STIP1 CSRP2 BTG2 NID2 FUT2 EIF2S3 MCM2 CASK RBPMS SELL IKBKE THBD BHLHE41 POLDIP2 TLK2 FNBP1 DLD TNNC1
MYBPC1 CX3CR1 ASPA SULT1C2 CDKN1A CHD7 GSTP1 CTSE TFPI GNAS KLF4 SLC39A6 SLC7A1 MME LHFPL6 CDV3 POSTN PDGFD TXLNA ADIPOQ CNN1 CANX TFF3 SPRR2B MET
RND3 PTEN FGF1 OPHN1 STK26 PPFIA1 ZFP36 RSRC2 FLI1 FXYD5 HK2 STK10 MAOB HHEX CTSA WDTC1 AKAP8 RGS5 ZBTB18 FBXL12 RECK DDR2 BEX4 LRIG1 ADH1B
ENTREP1 MYB CXCL14 DSC2 KLF6 SPRR1B SLC16A4 PNN PAK1 EDNRB CD164 SLC39A4 TNC ACKR1 MSN CALCOCO2 UBXN7 SRPX2 NTS S100A8 STAT6 SLC35G2 ATXN7 TAX1BP1 ACTC1

Decreased expression (248):
RPS4Y1, HS2ST1, CASP10, EIF1AY, CADM1, KDM5D, COPS7A, TPSAB1, CD9, PRDX4, CHKB, SYNGR3, JCHAIN, DOCK4, MMP9, DCXR, HERPUD1, PHTF2, SNX10, FGFR3, ACP5, SLC26A2, GNG10, MAP7, GZMA,
GZMB, KYNU, SLC27A2, DDAH1, TSPAN13, ALOX15B, EPHB2, NVL, GSTO1, LPAR6, GNMT, CXCL13, CSGALNACT1, BGN, NSL1, GPR65, FKBP11, IL10RA, SFTPA2, PECR, MLF1, TMSB15A, FXYD2, ARFGAP3, MICAL2,
GZMK, SLC1A1, PDE9A, INHBA, DEGS1, PCK1, NFATC3, CCL5, PLA2G7, SLC39A8, FZD5, KLRB1, FABP1, CD8A, FPR3, SLC37A4, NBL1, MIOS, TMEM158, PON3, TGFBI, TMEM106C, NEDD9, CNPY3, PUS3,
CXCL9, TGM2, COL7A1, ADAMDEC1, FST, FUCA1, COCH, CUX2, GNAO1, SIDT2, FASN, RRAGA, VNN1, RAB20, PXMP2, GNPTAB, COA3, LSM2, ELN, SERPINF1, HSD17B8, CPS1, AMD1, GCAT, RAMP1,
ENC1, SULT2A1, TDO2, H1-2, DMBT1, IGFBP1, PRKACB, IGSF6, ARRB2, ABHD2, TMPRSS2, C1QA, ZNF124, GLO1, PAK1IP1, NMU, PIN1, C9, GPNMB, HTRA1, MAPK1, GALNT1, ARPP19, TMEM41B, NPY,
RNF144A, SFTPD, GPR171, COMP, ITGAV, SERPINA4, GUK1, TMEM14B, BPHL, FRZB, CCR5, TNFRSF17, LRRC15, EVI2A, RPA3, RNF5, NKX3-1, SIRT3, RNASE6, PXDC1, C6, WDR7, MCUR1, ACAN, SPOCK1,
COL9A2, CD48, TSPAN4, SAMSN1, BANK1, NAAA, NUDT1, HCRT, RACGAP1, SLC6A8, CXCL11, PMEPA1, ACSM3, SPON1, NANS, CLEC7A, SNRPG, RPS6KC1, KLF5, ECI2, CCND2, DMTF1, MARCHF1, ACTN1, KCNN4,
C4BPA, SNX3, ODC1, SRM, TTC38, CD2, CYTH1, COMMD8, KLRK1, ITM2C, CREBL2, SH3BGRL, PSMD10, ADD2, MEA1, RRAS2, GCA, LST1, TRAPPC4, TMEM14A, TNIP1, H2AC25, FCGR2B, RCBTB2, SLC34A1,
LCN2, KIFAP3, UGT2B4, ZCCHC10, CCL18, NXN, NUAK1, UAP1, CDCA4, TARP, SNX6, SERPINA1, MS4A1, HLA-DMB, IL7R, TMEM165, GRWD1, KIF1B, CHN2, RLIG1, MYBL1, PIP5K1B, ICA1, FGGY, PPP3CA,
UGT2A3, PDGFC, FTH1, MYRIP, SOCS1, THAP7, IPO13, EAF2, CD4, DCK, PON2, AURKA, EIF3L, COMMD3, AKR7A2, PCSK1N, PLD3, CLDN3, CRISPLD2, EIF4E2, APOM, SERPINA7, CSRP3
